Organism: Rattus norvegicus
Source: Enrichr library TG GATES 2020
Set type: genes differentially expressed in rat or human cells and tissues after a compound
Resource: https://toxico.nibiohn.go.jp/english/

Genes (58):
- Klf2 (KLF transcription factor 2)
- Cavin2 (caveolae associated protein 2)
- Shisa3 (shisa family member 3)
- Dlx3 (distal-less homeobox 3)
- Rhpn2 (rhophilin, Rho GTPase binding protein 2)
- Phf6 (PHD finger protein 6)
- Vps13b (vacuolar protein sorting 13 homolog B)
- Chac2 (ChaC glutathione specific gamma-glutamylcyclotransferase 2)
- Nfkbiz (NFKB inhibitor zeta)
- Klhl7 (kelch-like family member 7)
- Eif4ebp2 (eukaryotic translation initiation factor 4E binding protein 2)
- Erg28 (ergosterol biosynthesis 28 homolog)
- Frmd6 (FERM domain containing 6)
- Rbm15 (RNA binding motif protein 15)
- Nt5dc1 (5'-nucleotidase domain containing 1)
- Dynlt3 (dynein light chain Tctex-type 3)
- Id2 (inhibitor of DNA binding 2)
- Hamp (hepcidin antimicrobial peptide)
- Gatb (glutamyl-tRNA amidotransferase subunit B)
- TMEM170
- Tnfaip8l1 (TNF alpha induced protein 8 like 1)
- Tcf7l2 (transcription factor 7 like 2)
- Gatad2a (GATA zinc finger domain containing 2A)
- Acmsd (aminocarboxymuconate semialdehyde decarboxylase)
- Ammecr1l (AMMECR1 like)
- Mef2c (myocyte enhancer factor 2C)
- Uri1 (URI1, prefoldin-like chaperone)
- Klf12 (KLF transcription factor 12)
- Dtnb (dystrobrevin, beta)
- L3hypdh (trans-L-3-hydroxyproline dehydratase)
- Plau (plasminogen activator, urokinase)
- Onecut2 (one cut homeobox 2)
- Rab40b (Rab40b, member RAS oncogene family)
- Cyp26b1 (cytochrome P450, family 26, subfamily b, polypeptide 1)
- C5h1orf210 (similar to human chromosome 1 open reading frame 210)
- Ift25 (intraflagellar transport 25)
- Retsat (retinol saturase)
- Rtp4 (receptor (chemosensory) transporter protein 4)
- Adh7 (alcohol dehydrogenase 7 (class IV), mu or sigma polypeptide)
- Slc44a1 (solute carrier family 44 member 1)
- Zbtb35 (zinc finger and BTB domain containing 35)
- CRXOS
- Xiap (X-linked inhibitor of apoptosis)
- Isg20 (interferon stimulated exonuclease gene 20)
- Nfe2 (nuclear factor, erythroid 2)
- Slc24a4 (solute carrier family 24 member 4)
- Armc9 (armadillo repeat containing 9)
- Cux2 (cut-like homeobox 2)
- Zfhx3 (zinc finger homeobox 3)
- Ncald (neurocalcin delta)
- Bckdhb (branched chain keto acid dehydrogenase E1 subunit beta)
- Cxcl1 (C-X-C motif chemokine ligand 1)
- Plppr3 (phospholipid phosphatase related 3)
- Vegfb (vascular endothelial growth factor B)
- LOC102546432
- Bmpr2 (bone morphogenetic protein receptor type 2)
- Rcan2 (regulator of calcineurin 2)
- Zeb2 (zinc finger E-box binding homeobox 2)

Gene list: 3hr imipramine
